Organism: Homo sapiens
Source: Harmonizome dataset LINCS L1000 CMAP Signatures of Differentially Expressed Genes for Small Molecules
Set type: small molecule perturbation
Association: gene-small molecule associations by differential expression of gene following small molecule perturbation
Measurement: gene expression by L1000 assay

Increased expression (30):
1060P11.3 ADH1B ADIRF ADM AKR1C1 AKR1C3 ALDH3A2 ANXA4 BTG1 CD24 CD36 COLEC12 CPA3 CRABP2 CYB5A DDX17 DDX3Y EEF1A2 EIF1AY FTH1 GASK1B GJA1 GSE1 IER3 IL1B
KDM5D RGCC SRRM2 STC2 TPM2

Decreased expression (19):
AGT AKAP8 ASS1 C1S CCND2 CDC34 CYP51A1 ELK3 GOLGA8A HHEX LTF MAPT NAT1 RRAGD SFRP1 SLPI TLCD3A WFS1 ZBTB18

Set: BRD-K67090983_-666_A375_6.0_h_10.0_um
